FIP1L1 (DataSet_02_147)
Homo sapiens, KnockTF

Method: differential expression after knockdown or knockout of a transcription factor or cofactor; direction is not given

Most changed genes, in the source's order (500):
RPPH1, PPIL6, ERMN, TSPOAP1, RPLP0P2, DCDC2, DMKN, DISC1, ANKRD6, NLRC5, KCTD19, SLC4A5, SLC6A12, NLRP3, CPM, HKDC1, GHRL, ITGAL, MT1G, NPR3, FLVCR2, ANK2, ANKK1, FPGT-TNNI3K, OSM,
PRUNE2, C8orf74, MT1X, GAS7, PMEPA1, MTUS2, PRSS12, ZNF682, LIMCH1, ADCY2, SPOCK1, TAS1R1, RTKN2, PRSS50, MFNG, CES1, TNR, CALD1, MTTP, A2M, CCDC149, RPA4, ADAM18, HAL, CCDC154,
EID3, TDRD9, ROBO1, SLIT3, OR2C3, FIBCD1, ACSM2B, COL4A5, TNC, GLI3, MN1, COLQ, CABLES1, SULT2B1, MRO, CORIN, PTPN14, PEG3, H2AC20, HPCA, CACNA2D4, MPO, ABCC2, TSNAXIP1, EPHA4,
KCTD1, HPGDS, SLC6A20, CDYL2, NOD2, C5orf47, ABCA4, LTB, DPEP2, ZNF385D, GAGE10, CELF4, DRD2, TEKT5, MX1, PMFBP1, ZNF648, GLIS3, KIF25, CADM2, FGR, MMP25, ANO2, ARHGEF5, LAMC3,
MMP2, ANGPT2, MYO3A, WWC1, FRMD4B, TSHZ3, CADM3, CYP4F3, KIF19, SIRPB2, PLCXD2, FJX1, CXCL1, GJC3, SLC22A17, SUSD2, TPO, PLXNC1, ARC, DOCK10, KCNG1, ATP8B1, PLCD4, ADAMTS13, ARHGEF37,
BOLL, PRSS38, C1QTNF5, UPK1B, KRT17, HTRA3, C1QTNF9B, LCN6, CALCR, GNA15, HES2, EYA1, ZFR2, ITK, CDH26, TMPRSS15, LRRTM1, LRRC2, CHRFAM7A, SLC26A9, FAM47E, TMEM229B, FRG2B, KIR3DL3, KIR2DL3,
TBC1D29P, SOD3, FGD3, SASH1, CIMAP1D, MSR1, NPB, RBM44, RAP1GAP2, FHIP1A, JAG1, HECW2, CSGALNACT1, H3C7, PDE6G, TTC23L, NGEF, EPHX3, TGFBI, CCNJL, THSD1, ALOX15, MINAR1, MZB1, ISX,
GPBAR1, ZNF667, MLLT3, PLSCR2, ABCC11, RASGRF1, CEBPE, XKR6, SPATA31H1, BEND6, USH1C, TNFRSF9, FBN1, TMED6, S1PR5, GPAT2, CIDEB, SLC2A10, EXPH5, EPSTI1, CAMK2B, CHI3L2, SEMA3C, ESRP2, RRN3P2,
ESRP1, HLF, PDE4D, DLGAP3, TEK, SERPINE2, ZMYND15, NPHP1, GAL3ST2, SGCB, ADAMTS9, OR2A20P, PYGO1, PKIA, APOF, TH, CFAP65, KLHL25, THSD4, ZNF804A, NLRP14, PDIA2, CAPN5, ECHDC2, H2AC19,
PIPSL, CTLA4, ZNF541, SYNE1, PRKACB, H19, DPEP1, JPH4, ST8SIA5, FBN3, ZSCAN5B, TAFA2, TM4SF1, AQP11, KRT13, SYS1-DBNDD2, FIP1L1, DNAI7, GRAMD2A, CGN, SEC14L2, MLC1, CD2, RAB38, OSBPL1A,
SLAMF9, NKPD1, OCLN, PLN, H3C6, NBPF4, CCDC148, DTNA, MGC16275, KCNK15, BMP4, BFSP1, GNGT1, SYNPO, CSDC2, TSHZ2, C2orf78, TPPP3, SLC4A8, NAALAD2, PANX3, IL12RB2, WNT11, CLEC4M, CA9,
GNMT, CASC2, ALDH8A1, B3GNT3, DEPP1, TBC1D3B, GUCY1B2, SIK1, BOLA1, CEBPA, SFRP5, SOX5, RELN, SOX8, VCAN, ROS1, ENTPD2, TRPM3, PPARGC1A, TNFSF10, SARDH, LOXL1, SHC2, NCAN, XAF1,
RAB33A, HEY2, RDH12, LMAN1L, ATP6V1C2, ESPNL, MYLK4, CLVS2, TMEM140, ABCA9, PDE1C, ACTC1, TMEM88, CX3CR1, KLHL30, ANTXR1, SPATA31G1, ZNF80, PRR18, TMEM121B, RTN4RL1, AGBL4, SLIT1, CLCN1, GRM7,
CACNA1H, MUC21, ANG, CES1P1, POU5F2, PCDHGA8, PCDHGB5, PPP1R3F, IGFBP6, SYT15, TLCD3B, MTSS1, RNASE1, LY96, NBPF6, PAM, RASSF8, AOX1, TSPAN12, MYO15A, FMO4, SRCIN1, GBP4, OCLM, MVP,
PLCB1, TRIM2, PLCZ1, CALML6, CNTD1, ZNF568, DISP3, PI16, COL16A1, GNRH2, ACVRL1, RETREG1, TMEM125, THPO, PITX3, VAMP5, NOXA1, LRP1, CDH12, ADORA2A, ZNF516, DPPA2, CTSW, PURG, OR4F21,
LYNX1, FAM180B, ATL1, LINC02897, KIF4B, ORM2, RTL5, CFB, ESRG, CNR1, EGR1, FOXD1, ANO5, IL12RB1, NEU4, AEBP1, RAB27B, MTRNR2L8, TCF24, CCDC13, HAPLN2, PLPP7, GEM, NAALADL2, MS4A2,
YBX2, SH3D19, PRPH2, OTOF, STBD1, SH3BP4, DSG3, SYT14, SLC2A6, NFASC, LRFN5, AMN, DNAAF8, SEMA3E, SYNM, LINC03124, OXCT2, XKR9, CCL3, INHA, COL25A1, TREX2, MYOM2, CROCCP3, TINAGL1,
KRCC1, HLA-DPA1, PKD2L2, SPAG17, FKTN, YPEL3, PANX2, FRMPD2, ZFP2, PLPP3, TCP11L2, HMX2, TAPBPL, ATOH7, ADRA2C, ADAM32, PRAG1, TTC39A, CLYBL, RAPGEF5, GABBR2, SPATA21, LIN28A, OSGIN1, LAMB3,
FCER1A, CEND1, PROX1, MS4A6A, CLCA1, FGF21, PDE6B, VLDLR, RBM46, CNTNAP4, EBF1, CLCNKA, ELOVL2, GPR85, TRNP1, TMT1B, ANPEP, SLC16A9, METTL27, GALNT4, KLHDC1, LOC100294362, MOV10L1, RTL9, POLN,
PLAC8L1, FGF8, ALOX12, HDAC9, SIPA1L2, MAN1C1, MARVELD2, RND1, SCRT1, ADRA1D, APOL3, PRKCE, RHCE, SLC26A7, CAMKV, TEX15, GNG4, SRGAP3, SLC45A3, IKZF2, CUBN, DHH, PDZK1IP1, S1PR1, CC2D2B
